Organism: Homo sapiens
Source: Harmonizome dataset GEO Signatures of Differentially Expressed Genes for Viral Infections
Set type: virus perturbation
Association: gene-virus associations by differential expression of gene following viral infection
Measurement: gene expression by microarray

Increased expression (300):
MYD88, IL7, IFIT3, DECR1, DYNLT1, NPHP4, KCNJ3, SPINK2, RUFY3, HABP4, RGS9, RIPOR2, SZRD1, IL24, UBE2B, MOK, SQSTM1, CLU, OSGIN2, EMP2, HNF1A, CHRNB2, SOX10, AMELX, EXPH5,
ISG15, CAV2, VAPB, RIF1, HOXC4, JRK, TNFRSF8, PAX6, CD3D, TRIM3, LY6E, PSCA, HBBP1, TLL2, ANGEL2, CPT1B, AIM2, RPL3L, IGFBP1, COL3A1, CLCN5, SMG5, PGM5, APBA3, ATP6V1B1,
ATP6V1C1, TRANK1, SEMA3D, CLCA1, IL18RAP, IGF1R, TCL1B, CXCL11, SCNN1D, ICOS, RHD, L1CAM, IFI35, GNAT2, CCT6A, IFNA10, RYR2, UBE2L6, NDRG1, PCDH8, PPP2R2A, OTC, IFITM1, ERBB4, PNLIPRP2,
HSPA1B, ENTREP2, INHBB, CDX4, SLC28A2, TOP2A, GREB1, TEC, MUC5B, TRAFD1, MT4, DLGAP1, BTN2A1, OR2F2, CFHR2, POU2F1, IFIT2, IFNW1, TRBC2, HBB, GABRG3, ADAMTSL3, ADCYAP1R1, ATP1A3, MX1,
DYRK1B, CEP43, NMI, FADS3, MAP3K10, CAPZA2, CTF1, TCP11L1, CYP3A7, NNAT, CLK3, SGSM3, DCT, DIRAS3, CCNO, PPY, PARP3, RAD51AP1, TRAF2, PLXNA2, LMNB1, MYOG, F12, RTEL1, AP1G1,
IFI44L, TTC22, OVOL3, PRM2, GMPR, CTNNA2, PGR, SHH, NAALADL1, FOXN1, SLC35A2, NPFF, TELO2, COL19A1, BMPR2, SLC49A3, SLC6A11, DCC, FGF2, IGHG1, FBXL2, PRR4, IFNA5, IFIT1, THOP1,
ST20, SLC6A8, PLA2R1, IL6, IFI44, SPINK1, CAMK2A, CR2, DNAJA1, ARID4B, GTF2IRD2, CST5, RSAD2, HYAL1, LRIT1, DGCR6L, RND1, SMTN, TCIRG1, SERPINB10, SFN, FAM161A, TNFRSF13B, CLCNKA, ARHGAP33,
SCN5A, B3GALT5, SOX9, CDH8, IRF1, ASIC3, GRM3, PAK3, PSMA3, CDH16, BET1, OASL, HCG4B, CUL1, ESRRG, ALOX12P2, DPY19L2P2, GRIK1, CASP3, RND2, MELK, MUSK, SPRR1B, APOBEC3F, ADAM11,
LALBA, BTG3, NCOA1, APOC4, HPGD, CHD8, TRIM21, ATP2B3, HES2, WNT7A, S1PR2, GRM4, CT62, ETV6, DGCR5, CREB3, IFI6, PRELID3A, GABBR2, SLC6A4, H2AC16, RTF1, GLRB, SPC25, IFNA14,
CHAD, EDNRA, BNC1, MIR9-1HG, EIF2AK2, MUC2, CHD2, ZNF80, GPR45, TMOD1, RGS5, ANGPTL2, RUSC1, PAX2, GBP1, PLAAT4, NCKIPSD, ADGRB3, TF, SYP, SLC34A1, RAD9A, ABHD2, RFPL1, ITGA1,
CRIPTO, AOC2, GFPT2, PCOLCE, SLC13A3, MCM2, LOC646934, CDK12, KRT2, SRSF2, CDH11, AMHR2, HCN4, LAG3, MYH15, PIP5K1B, MYH6, GPR37L1, PDHA2, CELP, LMTK2, C1orf21, CELSR2, GABPB1, CHMP7,
PTGDR, CAPN5, MT1B, STX4, KRT35, TEK, TSG101, ANKRD40, RGS4, PHKG1, SLC10A1, IFI27, COL18A1, SIGLEC6, KIF5A, UTP20, SCNN1B, PTPRU, CEP104, MAPKBP1, CD101, PCSK6, ZNF250, ECM2, TBX19

Decreased expression (300):
CD53, RECK, ZNF211, ACTR2, ZNF91, PPIL2, PATZ1, APOOL, ARID4A, WDR73, MOAP1, TOPBP1, ADAM10, ITPR2, CELF1, SNRPC, IFT88, CALCOCO1, NFYC, GTF2A2, MIA2, ROCK2, PARN, DYNC2LI1, EHBP1,
ZMIZ1, PPIH, SH3YL1, WIPF1, NSFL1C, SHB, PSMF1, IFT27, VAMP7, SEPTIN6, KIAA0513, SF3A3, OCRL, CEP68, SH3BGR, RAD50, H2BC12, RGS10, GLO1, TRIM52, SNU13, RANBP2, ATP9B, CAMP, GTF2H2B,
MOB1A, UCKL1, NOL7, RASL10A, ZNF141, DPYD, CAMK2G, RO60, SLC7A6, RBM12, SEC31A, SLC25A40, OSBPL2, LRRC14, SMC2, RAB6A, DUSP7, DCTD, CXCR2, GLMN, SVIL, CRYAB, PHYH, NHERF1, MUTYH,
MOCS3, ABCB9, TFDP1, PTPRH, SNRPD3, RUVBL1, RAP1A, TBL2, HERC3, SIT1, PLCD1, CEBPA, FOXM1, GALK1, EPHX2, NEFH, ZNF268, KAT6B, DHODH, CNOT8, TEX261, TACC1, POP5, SRRM2, TSN,
MAK16, ACO1, PCNT, JTB, SRP14, MZF1, PTPN11, JPT2, SLC38A10, DIMT1, KCTD7, DIS3, RNF103, MAML1, HNF4G, UBE2V2, CYB561D2, RABL3, KTN1, HMGN2, COG4, WIPI1, PIP4K2B, NDUFA5, NSD2,
DUT, SUCLA2, SNRNP200, ALMS1, RALGPS1, NDUFAF1, ME2, EXOSC7, ZBTB20, UBXN7, PYROXD1, PIK3R4, KXD1, RBL2, CTNNBIP1, PRKAG1, CAPN7, NAP1L1, BLVRB, RBBP4, PPP2CA, CSTF1, PPP1R7, OCEL1, XPC,
ARHGEF12, CLCC1, ATRX, H1-0, LYRM9, B3GNT1, WASHC5, EFCAB11, CRTAP, RSU1, RXYLT1, EIF4EBP2, PIGH, PEX7, HDAC1, USP13, CCNC, SLC25A12, EPM2A, TRIO, CD84, SEPHS1, OPA1, USP22, DCAF11,
TP53TG1, MAEA, PPP1CB, PPOX, DBF4, GNG7, VPS35L, PRKD3, UBN1, WEE1, PISD, DNAJC7, RNF113A, VDR, HS2ST1, COPA, CEBPG, VASH1, LIPF, RNF5, PA2G4, PAFAH2, DICER1, HMGN1, RNF187,
AGAP1, HADH, DVL3, SMAD5, ERH, PHKA2, CCNG1, MAP2K4, DEAF1, CTIF, SMARCC1, SCAMP1, ZNF212, MLH1, SEC14L2, ARFRP1, ALDH9A1, FRAT2, UTP3, PRKAA2, VDAC1, UBE2G2, LYPLA2, MLXIP, ORC2,
CZIB, AHDC1, CLTC, SNX17, FZD6, IL11RA, TXN2, ATP1A2, DDX27, EPM2AIP1, SRRD, GNA11, SETD1B, PARP1, ATP7A, NVL, EIF4A1, PSG9, MEGF8, HLCS, RNF14, CLASP2, RPL23AP53, PHF2, DHRS7,
ICAM5, U2SURP, SLC24A1, ACYP1, ZNF23, PAQR4, M6PR, EIF3J, CNTRL, TARBP1, PCCA, PHF20, ARIH2, GORASP2, ZKSCAN5, GTF2H2, STARD3, UBOX5, CST3, MDH2, CCNT1, CYB5B, PCCB, PTTG1, ALDH6A1,
URI1, SETD2, ZNF43, NRGN, KLF11, RUNX1, NR1D2, VPS45, PPIP5K2, MAPK10, EXOSC2, ABCA6, GYG1, GLRX3, SGSM2, VPS13D, BLMH, UBE2E3, RFC2, MTA1, EIF4G3, CCNB2, LDLR, TBX2, SNCA

Set: Measles Chicago-1_6Hour_16492729_GSE980
Study: GSE980
Link: http://www.ncbi.nlm.nih.gov/geo/query/acc.cgi?acc=GSE980
